Organism: Homo sapiens
Source: Enrichr library Table Mining of CRISPR Studies
Set type: hits from tables of published CRISPR screens

Genes (10):
- HOXD12 (homeobox D12)
- ELF5 (E74 like ETS transcription factor 5)
- CCND1 (cyclin D1)
- ESR1 (estrogen receptor 1)
- CBY2 (chibby family member 2)
- ACTB (actin beta)
- NEUROG1 (neurogenin 1)
- GAPDH (glyceraldehyde-3-phosphate dehydrogenase)
- B2M (beta-2-microglobulin)
- EVX2 (even-skipped homeobox 2)

Gene set: Time real pcr primers, PMC5692555 (Table3)
Study: PMC5692555
